Genes Down-Regulated In Expression In 22 Mon CHL2 HD Mice GSE10202
Mus musculus, Enrichr library HDSigDB Mouse 2021

Study: GSE10202
Set type: gene signatures collected for Huntington's disease research
Resource: https://www.hdinhd.org/

Genes (1658):
Rnf8, Necab2, Meig1, Cdh9, Lca5l, Hrh3, Pdxk, Arfip2, Grik3, Sgtb, Cetn3, Hebp1, Tdg, Pde1c, Meis2, Bphl, Git1, Igf1r, Dgkb, Zbtb17, Nrep, Kcns3, Ccna2, Dagla, Kcnq2,
Ccnjl, Fbxo3, Tmem109, Ccdc88c, Elapor1, Nedd9, Lhx2, Cdhr4, Rexo4, Igsf9b, Crtc1, Klf9, Top1mt, Metrn, Agbl5, Cdh13, Nin, Kif17, Sbno1, Trank1, Tmem263, Glce, Zc3h8, Ankrd11, Fam78a,
Gpcpd1, Prkar2b, Gucd1, Klk6, Pgbd5, Mchr1, Prr18, Rbm5, Tbck, Rgs11, Septin11, Tmem201, Gask1b, Tmem41a, St6galnac5, Slc68a1, Cmtm8, Tbce, Hopx, Tmem223, Pdgfrb, Cdhr1, Rxrg, B4galt6, Rps6ka5,
Large1, Zdhhc14, Fibp, Slc9a5, Rfx4, Ephx1, Eif4ebp2, Kcnip3, Tef, Sh2d5, Blvrb, Myo3b, Cd302, Ccdc66, Ccno, Sdr39u1, Uevld, Jph3, Id2, Ubtf, Ablim2, Rbm25, Scrn1, Dnah2, Acap2,
Slmap, Elmod1, C1qtnf12, Igsf23, Lgi4, Tmem131l, Krt10, Bcl11b, Rab6b, Tiparp, Osbpl8, Mllt10, Gabrd, Tpcn1, Spred1, Ube2g1, Slc25a53, Fam163a, Itih3, Cdh5, Slc2a13, Ntng2, Igfbp4, Traip, Arhgap32,
St3gal2, Runx1t1, Hao2, Fn3k, Jcad, Kctd8, Cdk5r1, Csdc2, Ddhd1, Gmeb1, Prrt3, Ankrd33b, Myh7, Coro7, Fam229b, Camk4, Wscd2, Bloc1s1, Melk, Plvap, Cdkn1a, Adgrv1, Gas5, Siva1, Ubxn2b,
Pgam2, Adamts2, Catsperd, Ppp1r7, Hsph1, Col19a1, Tdrd7, Kctd1, Pxdn, Tspan5, Gpd1, Adgrb1, Snw1, Bnip3, Ptk2b, Myo5a, Frg1, Shc3, Stk32c, Rap1gap, Zbtb10, Pard3, Ntpcr, Spock3, Trps1,
Vti1a, Grm1, Tenm4, Gfod1, Dpy19l3, Rasgrp3, Jag1, Akt3, Tmem132a, Dnajc2, Limd2, Ccnyl1, Akap9, Tesc, Dpm3, Nexn, Epha8, Ivd, Mrps9, Dusp19, Styx, Mcub, Htr6, Cpne9, Pcsk5,
Psmd13, Wnk4, Scn2b, Hint2, Chka, Tbc1d5, Trim11, Enox1, Mapk4, Dnah1, Pou3f3, Nono, Frmd8, Cystm1, Bag5, Pclo, Lsm14b, Ric8b, Nav2, Sfxn1, Spry2, Fnbp1, Phyhip, Siae, Asb11,
Aifm3, Ptprm, Clmn, Lipg, Rbms3, Slc39a10, Ido1, Ptms, Stn1, Sympk, Fat3, Acvrl1, Arel1, Snd1, Rasgef1b, Zfpm1, P4ha1, Sh3pxd2a, Cnot11, Hvcn1, Dmtf1, Cacnb4, Rint1, Tle4, Dram1,
Sox9, Bcan, Vti1b, Kcnh1, Arhgap10, Pfkfb2, Igflr1, Babam2, Kcnk2, Nudt6, Mbd4, Foxo1, Arid3b, Foxg1, Camk2b, Pak6, Ptch2, Dnai4, Cdk5rap3, Fzd2, Zmynd8, Vgf, Dlgap3, Celf2, Ryr1,
Lzts3, Aebp2, Zfp14, Acvr1c, Skil, Ccdc28b, Nupr1, Akap5, Camkv, Me2, Cwc22rt1, Tspan7, Naa50, Fgf14, Tns2, Atp2b1, Gbp7, Lrrtm2, Eif2d, Lrrc61, Kdm3a, Mbtd1, Usp4, Nol4l, Ybx3,
Ptprz1, Ccdc134, Gpm6b, Tars2, Lratd2, Smg5, Lpl, Top3b, Yap1, Zfyve21, Lrrc27, Ankrd50, Itsn1, Ypel2, Atg10, Pdyn, Lrtm2, Josd1, Lonrf1, Nab2, Angel2, Zmym3, Heatr6, Col6a1, Araf,
Rap1gap2, Dnase1l2, Smpd3, Ttyh3, Sirt7, Gpr6, Cacna1c, Chgb, Mgat4b, Kcnv1, Tcf7l1, Fbxo32, Rnf207, Plxdc1, Pdlim7, Rab11b, Tial1, Csn3, Fads1, Rap2b, Synrg, Lmo4, Sftpc, Gdpd5, Dcaf17,
Flt1, Lrrk2, Dmkn, Papss2, Lancl1, Upb1, Slc1a1, Ssbp2, Chordc1, Tenm2, Slc8a2, Mkrn1, Esyt3, Rhbdl3, Plk5, Agap3, Snai3, Arhgap20, Lyrm4, Gsdme, Mycn, Usp7, Tbc1d4, Mecom, Tafa5,
Ago2, Rasl10b, Mn1, Ccm2, Scn8a, Camk2n1, Lmtk2, Sh2d4a, Slc4a11, Tbc1d30, Taf10, Cst6, Hook1, Gemin8, Gabrg3, Rasgrp2, Pde8b, Coch, Lmo2, Fam162a, Atp1a2, Ppp2r2a, Tlcd1, Abhd14a, Asphd2,
Ogfrl1, Arsg, Ackr2, Tmcc1, Rabgap1l, Tspyl5, Ripor2, Tmem14a, Rilpl1, Dclk1, Slc2a8, Wnt2, Tomt, Dapk1, Wnt8b, Ankrd63, Rabl6, Unc13c, Wdr54, Cyfip2, Ptpmt1, Rassf3, Stard10, Cdyl2, Paqr9,
Sack1d, Pitpnm3, Erich3, Brms1, Hbegf, Inf2, Camk1g, Il2rb, Trak1, Cdh7, Speg, Dek, Tubb2b, Sfxn4, Mks1, Strip2, Gria3, Sbk1, Lrrn2, Dlg2, Kctd21, Mapk1, Mgll, Dhx35, Nit2,
Chn1, Lypd1, Lingo1, Tln2, Camkk2, Spcs3, Man2a1, Calb1, Far1, Sgpp2, Ftx, Iqsec2, Ppcdc, Irak3, Usp16, Hapln1, Gnal, Ier5, Slc4a4, Alcam, Wac, Dnmt3a, Ipo4, Syndig1l, Zmat4,
Kit, Zc3h6, Tcerg1l, Slc16a6, Fhit, Tfb1m, Msl2, Lrrtm1, Slitrk2, Nedd4l, Mras, Sh3bgrl3, Prkca, Pcmtd1, Mtcl1, Xkrx, Nckap1, Cep41, Fyco1, Rbmx, Itgb1bp1, Tia1, Gcnt2, Slc37a4, Stox2,
Tex10, Fpr-rs7, Trim9, Stk26, Lrrc4c, Lrrtm3, Taf4, Abcc10, C2cd2l, Socs7, Gpr146, Limch1, Mark2, Ccn2, Nrp1, Nek2, Acyp1, Sipa1l3, Psd3, Ints13, Rnf150, Cmya5, Syne4, Sntb2, Nudt18,
Timp4, Rab40b, Tzmp1, Nsmaf, Ptges3l, Ehbp1l1, Pou2f2, Pradc1, Drc12, Pbx2, Utrn, Nipal2, Ssbp4, Chst11, Zmat3, Pacsin2, St8sia2, Cdadc1, Ccni, Prkcz, Ankrd35, Naxd, Cnpy2, Scn4b, Kcnq3,
Hapln2, Ctxn1, Ryr3, Vwa7, Prkg2, Otud4, Nfx1, Abcc8, Kcnh3, Cdk17, Zbed3, Drd1, Bmp7, Socs2, Mtm1, Abl2, Bbs2, Nxph2, Nomo1, Dab1, Wwc1, Nos1, Chst15, Nat14, Sorbs1,
Ccdc12, Vrk1, Plekha5, Plxnd1, Selenoi, Ajm1, Flnb, Slx4ip, Sipa1l1, Epb41l1, Rbms1, Znrf1, Efna3, Pitpnm2, Itga9, Ppp4r1, Mus81, Baz1a, Abcb9, Thra, Cdh11, Parvb, Lcat, Xpr1, Jph1,
Fam117a, Ttc8, Epha7, Pml, N4bp3, Copg1, Sorcs2, Arrdc3, Stim2, Coa7, Slc9a2, Kirrel3, Tmem18, Mapkap1, Kyat3, Igsf9, Dpf1, Aldoc, Cep57l1, Rnf169, Abi2, Eef2k, Parp1, Gzf1, Usf2,
Phkb, Diaph2, Tut1, Fblim1, Plppr4, Fbxw8, Mas1, Pantr1, Adam12, Vegfd, Scn7a, Arhgef15, Tcaf1, Fam124b, Ppp1r1a, Actl6b, Rarres1, Itpka, Rmnd5a, Per1, Rreb1, Prkag2, Kctd17, Atg9a, Eml1,
Dbp, Rbm34, Mei4, Ppp3cb, Kcnt1, Rfc5, Rrp1b, Ubqln4, Fxyd2, Bcorl1, Myh14, Acbd4, Syne1, Pip5kl1, Clspn, Tmem107, B4galt2, Hs3st4, St8sia3, Lars2, Lrp1b, Ptcd1, Sh3rf2, Hps1, Stau2,
Add2, Dnpep, Etfrf1, Tmem191, Shcbp1l, Napb, Yipf1, Prrt4, Etnk1, Atpsckmt, Mpped2, Rps6kl1, Fancb, Hnrnpd, Ccl25, Plk2, Neu2, Prkci, Sec14l2, Sh3bgrl2, Katnal2, Plec, Sik3, Sema7a, Jak2,
Fgf3, Shank3, Eml5, Pthlh, Bola2, Prom1, Ypel1, Ndfip2, Hpcal4, Dgat2, Svil, Brdt, Serpina9, Ubp1, Phex, Znrf3, Ank3, Otub2, Mdga2, Fbf1, Radil, Gpr83, Per2, Cep295, Pop5,
Tnfrsf25, Fstl3, Tamalin, Ddn, Neto1, Anks1b, Diras2, Ciart, Csad, Kcnj4, Cltc, Cep104, Ube2g2, Csrnp1, Pwwp2b, Matk, Sycp2, Gsk3b, Rgs20, Pan2, Ppp1r2, Cacna1h, Zswim5, Braf, Vat1l,
Plcxd1, Ajap1, Pygl, Ramp1, Spata13, Plxna2, Actn1, Map7, Dlgap2, Fam241a, Rsph1, B3gnt2, Asic4, Ahcyl1, Necab1, C2cd5, Adora2a, Rgs9, Nfatc2, Galntl6, Tac1, Prxl2c, Nipal3, Mcf2l, Rbck1,
Mast3, Dap, Ramp3, Syt1, Bhlhe40, Prkce, Dgkz, Rcn1, Unc13a, Fig4, Gpr12, Sinhcaf, Shroom2, Acss2, Pou3f1, Arhgap25, Smad3, Mpp7, Mis18a, Gipc2, Nr2f6, Cbr3, Entpd1, Cpsf3, Srek1ip1,
Epop, Synpo, Camsap1, Art3, Crispld1, Letmd1, Cdk5r2, Cacna2d3, Birc6, Cdk19, Erc2, Garem1, Chid1, Auts2, Zdhhc15, Becn2, Gls, Iqcc, Myo5b, Cplx3, Cd276, Nhp2, Acy1, Srf, Reep1,
Ykt6, Ttpa, Fbln5, Ubtd2, Gpr158, Zbtb8os, Inhba, Fktn, Ahnak, Clptm1, Mmachc, Aff3, Cep63, Sesn3, Gpr88, Slc6a2, Tyro3, Rasgef1a, Cpne5, Immp2l, Myef2l, Dusp12, Foxp1, Pttg1ip, Cacng4,
Cpd, Srr, Shb, Ephx2, Sdf4, Plekhg5, Shkbp1, Lamb1, Trip6, Caprin1, Timp3, Rem2, Shprh, Lyrm9, Ttyh1, Alk, Cyp46a1, Zbtb25, H2az2, Dock3, Adcy3, Ccdc30, Abi1, S100a10, Alkbh7,
Igbp1, Cdh4, Adamts3, Map3k5, Rbfox1, Hnrnpdl, Acvr2b, Polb, Galnt18, Rab27b, Acat2, Carns1, Rgs7bp, Itpr1, Ankrd13b, Unkl, Arhgef39, Pkd2l1, Tubg2, Ppp1r1b, Ncam2, Pgrmc2, Grid1, Gabra2, Kcnf1,
Abitram, Msra, Slc25a37, Fam53b, Cdc42ep3, Kcna6, Fbxl16, Pde8a, Inka2, Ncdn, Copz2, Mthfsd, Il1rapl2, Fam110b, Mthfd1, Clec1b, Tiam1, Dusp1, Man2a2, Hras, Postn, Rundc1, Trib3, Chmp1b, Brk1,
Aspa, Mobp, Man1c1, Abcc12, Rflnb, Txlng, Ercc6l2, Adam23, Nanos1, Crybg3, Bcs1l, Gsg1l, Me3, Mgat5b, Hmbs, Nhsl2, Fbxo16, Sfpq, Id4, Syt2, Isy1, Gripap1, Il33, Ano3, Fam98c,
Ier5l, Tfdp2, Strn, Btbd17, Scrn3, Pde1b, Acta2, Agrn, Trmt9b, Cbr4, Jakmip1, Pcp4, Drd2, Map2k7, Gria2, Celf1, Clip4, Gng7, Nptx2, Trpc3, Myo18a, Arhgap27, Ddx11, Cacnb2, Noxred1,
Irak1bp1, Slc35f3, Npy5r, Ccnd2, Klf16, Msl1, Kazn, Prxl2b, Cdc7, Stc1, Cep128, Adcy9, Sntg2, Caln1, Iah1, Nell1, Trmt61a, Chst1, Arg2, Cracdl, Celf5, Mttp, Npl, Msh5, Fcho1,
Cenpw, Uvssa, Inppl1, Zeb1, Cep95, Shisa2, Dnah6, Zbtb18, Tcf7, Zfyve28, Deptor, Mfsd8, Dnajc8, Ntn4, Phf12, Crybg2, Umad1, Cnksr2, Isyna1, Acss1, Ptp4a2, Camk2a, Sbsn, Gpr155, Meak7,
Mib1, Map6d1, Rilp, Rsph10b, Ntng1, Arpp19, Ugt1a1, Mppe1, Pdpk1, Ppp1r9a, Ptchd1, Dynll1, Tmem114, Cgref1, Kctd4, Nip7, Slc25a27, Baiap2, Ckb, Ptpn5, Tinagl1, Egr3, Sstr4, Nus1, Zdhhc12,
Rab15, Atrnl1, Sirt5, Rerg, Lrrc20, Kcna5, Lingo3, Rasgrp1, Pkig, Slc24a2, Tacc1, Grin2c, Rnf112, Rbm28, Nrn1l, Gabra4, Plpp3, Slc35b2, Ice1, Smarcd3, Gas7, Kcnma1, Sema6b, S100pbp, Ldlrad4,
Ovgp1, Pah, Lynx1, Pde7b, Vps13a, Kdm7a, Map3k12, Tecpr1, Ccdc62, Ttll11, Doc2b, Shf, Lrrc1, Crym, Sgsm2, Wdr89, Heatr3, Kcnb1, Abi3bp, Mmut, Etnppl, Erlin1, Sorbs2, Nptx1, Cat,
Fgfr1op2, Hes5, Pitpnc1, Gmpr, Mrtfb, Il17rc, Ttc19, Pcsk2, Igfbp3, Cttnbp2, Prkch, Sec14l1, Rab3d, Tgfa, Meg3, Dusp11, Osbp2, Sowaha, Fermt3, Cbs, Plekhg4, Arl3, Serpind1, Flrt3, Htr1d,
Kdm4b, Spint1, Arhgef9, Rbks, Tnik, Sdcbp, Fam163b, Trim59, Tbc1d8, Irx4, Arf3, Rasd2, Tiam2, Mmd2, Nptn, Epha4, Rhobtb2, Ccdc71, Penk, Tmem121b, Myo1b, Sorcs3, Sesn1, Pomk, Prtg,
Shisa7, Scmh1, Cinp, Ccdc92b, Slc8a3, Dazl, Mink1, Pptc7, Entpd2, Rgs10, Pcf11, Mbp, Mrps21, Cdc40, Podxl, Dock4, Gng13, Edn1, Epyc, Fndc3b, Pik3r6, Cdk8, Slc39a2, Mmp17, Plcb1,
Nme5, Efnb2, Rnf103, Rapgef4, Scube3, Sfswap, Tdrp, Kcnq5, U2surp, Sun2, Flna, Kbtbd11, Colgalt1, Ackr4, Rab40c, Htra1, Ccng2, Ankrd10, Pdilt, Rpe65, Cxadr, Rasgef1c, Mto1, Fastkd5, Kcna1,
Ctnnd2, Armc8, Wdr33, Grik2, Hirip3, Pmpca, Pdzd2, Ippk, Marveld3, Sgk3, Adora1, Mxd1, Sowahb, Nt5e, Galnt12, Myh10, Stx3, Mtpn, Rbp4, Tlnrd1, Rbfox3, Ccr6, Erf, Smurf1, Them6,
Kcnip2, Ddit4l, Dtnbp1, Cx3cl1, Fpgt, Rgcc, Wipf3, Mbtps1, Pde2a, Sptbn2, Sf1, Gga2, Dlst, Ace, Thrsp, Pycr1, Fbxw7, Mllt1, Ralgapa2, Prkd1, Dglucy, Wdr17, Per3, Syt9, Itga5,
Slit3, Calm1, Ikzf4, Ighm, Dgki, Card6, Hey1, Cldn12, Cldn23, Ldhd, Ski, Dusp7, Dguok, Ppp1cb, Slc6a6, Ttc38, Slc7a2, Cartpt, Pcp4l1, Otulinl, Arhgdib, Grm5, Ppp3ca, Ror1, Bank1,
Clmp, Wdr45, Fam131b, Smug1, Bmp2, Map3k3, Phf24, Cnst, Mettl23, Rprd1a, Hrk, Syt12, Plekha8, Htr4, Dmtn, Fzd3, Cap1, Jph4, Gdnf, Nrde2, Camk1d, N4bp2l1, Mfge8, Rph3a, Cacng2,
Usp28, Arpp21, Strn4, Ubl4a, Sez6, Igfbp5, Casq2, Gprin3, Kcna4, Rps6ka4, Kcnk13, Atxn1, Ngef, Snn, Insig1, Rnf144a, Nucb2, Trappc12, Flrt1, Tug1, Sugp2, Zswim6, Nup35, Snph, Fa2h,
Kremen1, Gp1bb, Chrm1, Plcxd3, Tbl1x, Zdhhc13, Camkk1, Primpol, Klhl2, P3h3, Mapk14, Kcnab1, Ophn1, Tpm1, Arhgef33, Scarb1, Cplx2, Rock2, Atf7ip, Asic1, Tmem94, Scara3, Malat1, Htr1b, Dusp14,
Tbc1d20, Nrgn, Dym, Pja2, Slc35d3, Dusp18, Xkr8, Cabcoco1, Fst, Cbx6, Tspan10, Cacnb1, Arhgap33, Fam184b, Cd4, Atp2a2, Lrrc3b, Shisa9, Atpaf1, Cpne8, Ppp3r1, Pars2, Sh3gl3, Gsta13, Cyld,
Sgk1, Asprv1, Tmc4, Actn2, Clvs1, Ppp1r12c, Fhdc1, Rspo1, Krt25, Coro2a, Med9, Klf5, Invs, Lrrc8c, Wasf1, Cipc, Fjx1, Dalrd3, Hps4, Mctp1, Adcy5, Rras, Smim8, Uggt2, Slc41a1,
Smyd3, Dtnb, Icam5, Rab3ip, Napa, Masp2, Cit, Zfp3, Myh7b, Stk32a, Hdac5, Slc25a3, Lypd6b, Elovl1, Wdr75, Rtcb, Hlf, Cckbr, Ark2c, Tmem158, Dync2i2, Plpp6, Pigbos1, Crocc, Gas2l1,
Ivns1abp, Usp2, S100a3, Rasl10a, Tmem164, Usp19, Cd163, Grm7, Mbnl2, Tpst2, Nbea, Prag1, Gtf3c4, Socs5, Rragd, Ttl, Dpp10, Sec14l3, Phactr1, Cstf3, Srm, Farp2, Mul1, Lin7b, Eno4,
Brwd1, Hecw2, Gucy1a1, Ankzf1, Enc1, Rps6ka3, Clcn2, Rab13, Plekhm3, Peli2, Gria1, Fam131a, Wdr37, Dhrs3, Lrig1, Ascc1, Lmo7, Tle1, Ap1s1, Cutc, Slc1a2, Iqgap2, Cdk2ap1rt, Pde10a, Bcar3,
Spata2l, E2f5, Zic1, Nav3, Igsf21, Rbbp6, Aif1, Gpx6, Kalrn, Tyms, Tuba4a, Tmod1, Myorg, Slco5a1, Crip2, Zbtb46, Neto2, Hpca, Wdr59, Plch2, Rngtt, Kcnd2, Mmp16, Cdh8, Sort1,
Gli3, Ccdc24, Smarcd1, Wdr62, Kctd16, Syn3, Glul, Slc30a10, Ppp1ca, Rgs2, Musk, Rnf32, Septin5, Myt1l, Srpk1, Cacng5, Pdp1, Apc, Prodh, Rnf166, Bcr, Thsd7a, Tasp1, Bora, Nmnat3,
Pcdh17, Cpeb2, Vkorc1l1, Cox15, Mcee, Kcnk1, Msmo1, Ttll3, Arhgef7, Coa5, Rnf44, Phactr3, Dclk3, Fam43a, Grm4, Krt77, Mcts1, Porcn, Slc22a3, Maco1, Rtn4rl1, Cfp, Agt, Slc25a33, Kcnk9,
Ptprb, Agfg2, Il10ra, Ube2i, Efhd1, Cfap300, Coro2b, Rmnd5b, Hsd17b10, Cacng1, Elavl1, Oprk1, Rgs4, Bola3, Psd, Rarb, Foxp2, Ntsr2, Bmper, Dach1, Wfs1, Cdc25b, Zfx, Srrt, Pafah2,
Synpo2, Zbtb8a, Rapgef5, Csrnp3, Lmf1, Dmpk, Rhof, Adra2c, Cep83, Rilpl2, Ak3, Fgfr3, Homer1, Ntrk3, Ppargc1b, Coq10b, Grm3, Arhgef2, Elmo1, Cnr1, Atp6v1h, Prkcb, Nrarp, Asph, Cdc14b,
Plcl2, Rasl11b, Ugt1a5, Synpr, Mprip, Snx25, Pmepa1, Atf6, Hecw1, Ugt1a9, Akt2, Pde4dip, Tmem44, Brinp1, Fnbp1l, Nckap1l, Insl5, Tmem243, Armc9, Slc24a4, Crh, Cap2, Ppm1f, Phf14, Obscn,
Prr14l, Htt, Krt222, Foxo3, Hs3st2, Cdpf1, Dnai1, Atp2b2, Prelid3a, Prima1, Ago4, Nrip1, Fry, Spa17, Fam107a, Rin1, Prmt8, Npas2, Gnb5, Trim46, Ccdc85b, Tpst1, Slc9a1, Lamp5, Ift122,
Fibcd1, Ass1, Coa8, Tpm2, Atl2, Ptpn13, Rgs14, Lysmd4
